Set: LJI308_NCI-H2347
Species: Homo sapiens
Database: Harmonizome dataset Tahoe Therapeutics Tahoe 100M Perturbation Atlas
Description: LJI308 perturbation in NCI-H2347 cell line (Tahoe Therapeutics)
Set type: drug perturbation
Association: gene-drug perturbation associations by differential expression of gene following drug perturbation
Measurement: gene expression by RNA-seq

Increased expression (100):
- FTL (ferritin light chain)
- HSP90B1 (heat shock protein 90 beta family member 1)
- PTMA (prothymosin alpha)
- HSPA5 (heat shock protein family A (Hsp70) member 5)
- PABPC1 (poly(A) binding protein cytoplasmic 1)
- NPM1 (nucleophosmin 1)
- MT2A (metallothionein 2A)
- LAMB3 (laminin subunit beta 3)
- EIF1 (eukaryotic translation initiation factor 1)
- AHNAK (AHNAK nucleoprotein)
- ACTG1 (actin gamma 1)
- RPS3 (ribosomal protein S3)
- TPT1 (tumor protein, translationally-controlled 1)
- RPL37A (ribosomal protein L37a)
- RPS8 (ribosomal protein S8)
- RPL35A (ribosomal protein L35a)
- SQSTM1 (sequestosome 1)
- RPS12 (ribosomal protein S12)
- HNRNPH1 (heterogeneous nuclear ribonucleoprotein H1)
- HLA-B (major histocompatibility complex, class I, B)
- IFI27 (interferon alpha inducible protein 27)
- RPS6 (ribosomal protein S6)
- IFI6 (interferon alpha inducible protein 6)
- CANX (calnexin)
- HNRNPA2B1 (heterogeneous nuclear ribonucleoprotein A2/B1)
- RPL23 (ribosomal protein L23)
- CALR (calreticulin)
- ISG15 (ISG15 ubiquitin like modifier)
- LAMC2 (laminin subunit gamma 2)
- APLP2 (amyloid beta precursor like protein 2)
- CTNNB1 (catenin beta 1)
- G0S2 (G0/G1 switch 2)
- LDHA (lactate dehydrogenase A)
- ZSWIM6 (zinc finger SWIM-type containing 6)
- HLA-A (major histocompatibility complex, class I, A)
- RPLP1 (ribosomal protein lateral stalk subunit P1)
- RPLP2 (ribosomal protein lateral stalk subunit P2)
- ABTB2 (ankyrin repeat and BTB domain containing 2)
- UPP1 (uridine phosphorylase 1)
- MAP1B (microtubule associated protein 1B)
- RPS13 (ribosomal protein S13)
- RACK1 (receptor for activated C kinase 1)
- SDC4 (syndecan 4)
- NAP1L1 (nucleosome assembly protein 1 like 1)
- NDRG1 (N-myc downstream regulated 1)
- ENO1 (enolase 1)
- RPL37 (ribosomal protein L37)
- RPL9 (ribosomal protein L9)
- RPS29 (ribosomal protein S29)
- RPS17 (ribosomal protein S17)
- RPS27A (ribosomal protein S27a)
- RPL4 (ribosomal protein L4)
- RBM25 (RNA binding motif protein 25)
- VIM (vimentin)
- PRRC2C (proline rich coiled-coil 2C)
- RPL31 (ribosomal protein L31)
- RPS19 (ribosomal protein S19)
- TMSB10 (thymosin beta 10)
- GFPT1 (glutamine--fructose-6-phosphate transaminase 1)
- RPS25 (ribosomal protein S25)
- YWHAZ (tyrosine 3-monooxygenase/tryptophan 5-monooxygenase activation protein zeta)
- HMGB2 (high mobility group box 2)
- RPS27 (ribosomal protein S27)
- RPL12 (ribosomal protein L12)
- PLEC (plectin)
- H3-3B (H3.3 histone B)
- UBC (ubiquitin C)
- HSP90AB1 (heat shock protein 90 alpha family class B member 1)
- TUFT1 (tuftelin 1)
- PPP1R15A (protein phosphatase 1 regulatory subunit 15A)
- RPL5 (ribosomal protein L5)
- B2M (beta-2-microglobulin)
- RPL15 (ribosomal protein L15)
- KTN1 (kinectin 1)
- CD63 (CD63 molecule)
- RPL27 (ribosomal protein L27)
- ITGA3 (integrin subunit alpha 3)
- RPS14 (ribosomal protein S14)
- RPL26 (ribosomal protein L26)
- EEF1D (eukaryotic translation elongation factor 1 delta)
- SLC38A1 (solute carrier family 38 member 1)
- RPS16 (ribosomal protein S16)
- NUCKS1 (nuclear casein kinase and cyclin dependent kinase substrate 1)
- EIF3A (eukaryotic translation initiation factor 3 subunit A)
- IFITM3 (interferon induced transmembrane protein 3)
- CSTB (cystatin B)
- PPP1R13B (protein phosphatase 1 regulatory subunit 13B)
- RPL13A (ribosomal protein L13a)
- RPL11 (ribosomal protein L11)
- BHLHE40 (basic helix-loop-helix family member e40)
- DSPP (dentin sialophosphoprotein)
- CALM1 (calmodulin 1)
- PARP14 (poly(ADP-ribose) polymerase family member 14)
- BAZ1A (bromodomain adjacent to zinc finger domain 1A)
- PCBP2 (poly(rC) binding protein 2)
- RPL8 (ribosomal protein L8)
- HSPA9 (heat shock protein family A (Hsp70) member 9)
- EEF2 (eukaryotic translation elongation factor 2)
- MYL6 (myosin light chain 6)
- RPS23 (ribosomal protein S23)

Decreased expression (100):
ITGA2, LPP, EFNA5, TRIO, LIMCH1, ARRDC3, MAML2, RUNX1, SACK1A, SLC5A3, GPRC5A, LMO7, TANC2, SAMD4A, CD2AP, TNFAIP3, ASPH, GBE1, TSC22D2, ANTXR2, OSMR, ABCA1, FAM3C, ITCH, CCND1,
HSP90AA1, TMSB4X, ARHGAP29, MRPS6, F3, ATXN1, STRN3, EDIL3, GSK3B, ATP11A, RALGPS2, FRMD5, P4HA1, MCTP2, CDCP1, TMEM165, SVIL, PLOD2, CREB3L2, ITGA1, CAB39, FER, PITPNC1, NRIP1, CNOT2,
KCNQ5, LOXL2, SPATS2L, NAV2, AP3B1, NF1, ETV6, TIPARP, PAG1, ARHGAP10, DHX15, SBF2, ARF1, ADGRF1, SEMA3A, EXOC6B, NEDD4L, SFTPA1, ADNP, S100A4, FUT8, PIK3CB, SERPINB1, TEAD1, RASAL2,
TSPAN5, ANO6, CASK, DCBLD2, RBMS3, LMAN1, ADAM19, TRAM1, ADGRG6, KLF7, PATJ, PRKCA, MTUS1, MAL2, ZBTB20, NHS, AK1, CD47, MYOF, PDPK1, EGFR, PRRC1, SLC6A14, VCL, NBAS
